# LJP006 BT20 3H-geldanamycin-1.11

Organism: Homo sapiens
Source: Enrichr library LINCS L1000 Chem Pert
Set type: genes differentially expressed after treatment with a drug or compound
Resource: https://clue.io/

Up-regulated or higher (23):
BAG3, CDK2AP2, CHORDC1, DNAJB1, DNAJB6, GABRP, HERPUD1, HSP90B1, HSPA1A, HSPA6, HSPA8, HSPH1, HYOU1, JMJD6, MANF, PDE4B, PDIA4, PDIA6, PODXL, SCGB2A1, SIK1, SLC35B1, TCEAL9

Down-regulated or lower (22):
- ADRB2 (adrenoceptor beta 2)
- AEBP1 (AE binding protein 1)
- ANXA1 (annexin A1)
- BGN (biglycan)
- COL1A1 (collagen type I alpha 1 chain)
- COL1A2 (collagen type I alpha 2 chain)
- COL6A3 (collagen type VI alpha 3 chain)
- COLEC12 (collectin subfamily member 12)
- CRISP3 (cysteine rich secretory protein 3)
- CST1 (cystatin SN)
- CYTL1 (cytokine like 1)
- EDNRB (endothelin receptor type B)
- FABP5 (fatty acid binding protein 5)
- GPNMB (glycoprotein nmb)
- HOXA10 (homeobox A10)
- IGFBP2 (insulin like growth factor binding protein 2)
- IGFBP5 (insulin like growth factor binding protein 5)
- IGLL1 (immunoglobulin lambda like polypeptide 1)
- NRN1 (neuritin 1)
- PCP4 (Purkinje cell protein 4)
- QPCT (glutaminyl-peptide cyclotransferase)
- THBS2 (thrombospondin 2)
